Organism: Mus musculus
Source: Enrichr library SysMyo Muscle Gene Sets
Set type: genes differentially expressed in disease samples or models against controls
Resource: http://sys-myo.rhcloud.com/

Up-regulated or higher (300):
Enah, Slc12a2, Atl2, Rbm18, Trp53inp2, Ppfia4, Fgf13, Ubl4a, Emp2, Patj, Tgfb3, Slc2a4, Ric8a, Sntb1, Tfrc, Rbm38, Tmem62, Rogdi, Acaa2, Ckmt2, Nsun4, Tmem123, Acyp2, Prnp, Tnnc1,
Sgcg, Pde4dip, Bpgm, Coq9, Tnnc2, Nfu1, Herpud1, Zeb1, Eno3, Dhrs7, Myl4, Fhl1, Limch1, Camk2d, Cav3, Sspn, Cystm1, Edem3, Zfp322a, Mapk12, Dlat, C1qtnf3, Cltb, Cyp51, Oxct1,
Kat2b, Bbln, Bag1, Sh3bgr, Zap70, Bex1, Spart, Gys1, Acsl1, Tspan13, Kctd9, Fyn, Klf5, Lgmn, Spryd4, Cyb5r1, Ablim1, Nfe2l1, Sec14l1, Apobec2, Erbb3, Flii, Atp6v1e1, Tnnt3, Reep1,
Msmo1, Bin1, Tnni1, Casq2, Abcc9, Ubac1, Sypl1, Nrap, Chchd10, Itga7, Atp1a2, Tnni2, Etfdh, Mapkapk2, Hibadh, Loxl1, Cdkn1c, LOC100861722, Cyfip2, Tmem38b, Rhoq, Hsd17b8, S1pr1, Scd2, Nsdhl,
Srpk3, Twf2, Flcn, Sec61a2, Acadl, Art3, Coq5, Ldb3, Ndrg2, H1f2, Aamdc, Cox7a1, Casq1, Myh8, Serpinb1a, Inppl1, Ndufa13, Ptpn13, Coq10a, Dlgap4, Cox8b, Sorbs1, Atp13a3, Gamt, Chrnd,
Art1, Chpt1, Hrc, Des, Rcan1, Mid1ip1, Ddc, Ss18l2, Etfbkmt, Cmbl, Sgca, Il6st, Stard10, Sema3b, Zdhhc14, Pgam2, Cfl2, Lamb2, Gatm, Mef2c, Hipk3, Tcap, Mllt11, Fyttd1, Antkmt,
Cacna2d1, H2bc4, Tmbim1, Lmo7, Pgm2, Mybph, Hexa, Ak1, Slc60a1, Shroom3, H3c15, Wsb2, Asl, Cox6a2, Hspb2, Nab2, Csrp3, Ubr3, Arl6ip5, Strn3, AI464131, Scd1, Chi3l1, Ogn, Map1lc3a,
Hypk, Cyb5r3, Tmem37, Cryab, Nrk, Myh4, Tspan3, Tprg1l, Thop1, Ssx2ip, Usp2, Smtn, Rtn2, Ckm, Sod2, Cacna1s, Itgb5, Ndrg4, Mgst3, Adss1, Bcl6, S100a13, Pdhb, Pygm, Xirp1,
Plpp1, Sesn1, Tmem9b, Inpp5a, Mvd, Folr1, Pgap4, Ndufb9, Trim13, Gyg1, Crat, Tpi1, Ndufa5, Myl2, Qrsl1, Pitx2, Blmh, Pdlim3, Atp2a2, Rmnd5a, Tpm2, Myh1, Nfix, Ndufa6, Agpat3,
Rb1, Nkiras1, Dhcr7, Ank1, Nipsnap2, Gpc1, Emc2, Atf6, Itm2a, Tbx15, Atp1b2, Tnnt2, Calml4, Dvl1, Atp2a1, Alas1, Actn2, Eid1, Kpna1, Nnt, Reep5, Lrba, Ramp1, Ryr1, Copz2,
Dbi, Ccndbp1, Agl, Nrbp2, Mb, Tpd52l1, Capn3, Zfp106, Snta1, Amot, Myh3, Cdh13, Myom2, Ckb, Hmgcs1, Mylpf, Tlr6, Ap4s1, Dnajb2, Vamp5, Wfs1, Tead4, Tspan7, Actn3, Pfkm,
Rrad, Pkia, Sgcb, Ndufv3, Tgm2, Fem1a, Psen2, Chrng, Myf6, Mthfr, Cpeb2, Myom1, Cacng1, Acta1, Pdha1, Smyd1, Kif1b, Sema3c, Dnase1l1, Adi1, Higd2a, Myl6b, Golga4, Ypel3, Fhod3

Gene set: MGS277 Murine prim myotube 36h diff v 0h diff GSE10424
Study: GSE10424
